Organism: Homo sapiens
Source: Enrichr library Sciplex Drug Perturbation Signatures 2025
Set type: genes differentially expressed after treatment with a drug or compound
Resource: https://jaspar.elixir.no/

Up-regulated or higher (499):
AARS1, ABCC4, ABHD5, ACER3, ACTG1, ACTL6A, ACVR1, ADGRB3, ADGRV1, AFDN, AFG1L, AFG2A, AGAP1, AIG1, ALDH1A2, ANKH, ANKRD28, ANKS1A, ANKS6, ANP32B, ANXA1, ARHGAP15, ARHGAP18, ARHGAP24, ARHGAP6,
ARID1A, ARID3A, ARID3B, ARL15, ARL5A, ARMC8, ARPC3, ASCC3, ASH1L, ASPH, ATM, ATP2A3, ATP2B4, AURKA, AVL9, BACH2, BCAP29, BCAT2, BCL2L1, BICD1, BLTP1, BLVRB, BMP2K, BMS1, BRWD1,
BTNL9, BUB1, BUD23, CA5B, CALB1, CAMKMT, CAPZB, CCDC12, CCDC18, CCDC88A, CCT4, CD47, CDC42BPB, CDKAL1, CDYL, CENPF, CENPK, CEP290, CFH, CHD7, CHD9, CHIC2, CHORDC1, CILP, CKAP2,
CLINT1, CLYBL, CMIP, CNST, CNTN5, COMT, COP1, COX5B, COX7A2, CPED1, CR1L, CRADD, CREB1, CSNK1A1, CTDSP2, CUX1, DAD1, DAPK1, DARS1, DAZAP1, DCHS2, DDX59, DENND1A, DENND4A, DGCR2,
DHCR24, DHDDS, DHFR, DHRS3, DHTKD1, DHX29, DHX9, DMTF1, DMWD, DNAAF9, DNAJC1, DNAJC7, DOCK9, DOT1L, DPEP3, DROSHA, DUS1L, DYNC1I1, DYRK1A, EDC3, EGR1, EHBP1, EIF3H, EIF4G1, EIF6,
ELF4, ELOVL6, ELP4, EPB41, EPC2, EPS15, ERO1A, ERRFI1, ESRRB, ESYT2, FAM135A, FAM13A, FARS2, FBXO42, FBXO9, FDFT1, FHIT, FKBP14, FKBP2, FLNB, FNDC3B, FUS, FYB1, FYN, GABRE,
GALNT5, GATA2, GATAD2A, GATAD2B, GCLC, GDNF, GFPT1, GIPR, GNAQ, GNGT1, GP6, GRAMD1A, GSE1, H2AC6, HBG1, HEPH, HERC1, HERC4, HEXA, HIVEP1, HM13, HMBOX1, HMGB1, HMGCS1, HS2ST1,
HUWE1, IDE, IL6ST, INPP5B, INTS9, IPO11, ITFG1, ITGA2B, ITGA5, JAK1, JARID2, KARS1, KDM4B, KDM4C, KDM5B, KIAA1958, KIF13A, KIF14, KIF18B, KIF1B, KIF2C, KIF4A, KIF5B, KIFC3, KLHL20,
KLHL22, KPNA2, KPNA3, KRT18, LARP1, LBR, LCOR, LDLR, LIMA1, LIMS1, LMAN1, LMNA, LNX1, LONP1, LRPPRC, LRRFIP2, LSM14A, LTBP1, LYPLAL1, MACF1, MACROH2A1, MAN1A1, MAP1B, MAP3K20, MAP4K3,
MAP4K4, MAPK6, MBNL1, MCM3AP, MECR, MED13L, MFSD2B, MGAT5, MICAL3, MICU1, MKI67, MOCOS, MRPS18B, MRPS35, MSI2, MTA3, MTHFD1L, MTIF2, MTREX, MVD, MXI1, MYCBP2, MYH10, MYLIP, MYO1D,
NAA15, NAA40, NBAS, NCAPD2, NCOA1, NDRG1, NECTIN2, NEDD4, NEK7, NEK9, NEMF, NIBAN1, NIPBL, NLK, NLRP1, NOL10, NPC1, NR2F6, NR3C1, NSD3, NUCB1, NUCKS1, NUDT3, NUP153, OGFOD1,
OGT, P4HA1, PABPC1, PACS1, PAFAH1B2, PARD3, PARN, PAXIP1, PCDH9, PCDHB16, PCSK6, PCYT2, PDCD4, PDE8A, PDIA6, PDS5A, PEX14, PGK1, PHACTR4, PHB2, PHF19, PHLPP1, PIBF1, PKP4, PLCL1,
PLEC, PLEKHA5, PLK4, PMM2, PNISR, POLE2, POU2F1, PPARGC1B, PPIA, PPM1E, PPME1, PPP1R9B, PPP2R5C, PPP3CB, PPP4R3B, PRC1, PREPL, PRKCB, PRKCSH, PRKX, PROC, PRR11, PRRC2C, PSMB1, PTEN,
PTPRB, PTPRC, PTPRR, QPRT, RAB31, RAB3GAP1, RAB3GAP2, RAB6A, RALB, RAP1B, RAPGEF2, RASA2, RBM33, RBM41, RBMX, RCOR1, REEP5, RHAG, RHBDD1, RHOBTB3, RICTOR, RILPL2, RNASE3, RNF111, RNF24,
ROCK2, RORA, RPL19, RPL26, RPL7L1, RPLP2, RPS11, RPS12, RPS18, RPS2, RPS6KC1, RPS8, RPS9, RREB1, RSRC1, RTF2, RUNX1, RUSC2, SACK1A, SASS6, SCFD2, SCLT1, SEC13, SEPTIN7, SERBP1,
SERINC3, SF3B1, SGF29, SGO2, SH3PXD2A, SIL1, SLC10A7, SLC22A23, SLC25A16, SLC30A9, SLC35E1, SLC35F5, SLC38A1, SLC71A2, SLTM, SMARCC1, SMC4, SMG1, SMYD2, SNRNP48, SNX4, SOAT2, SORT1, SOX5, SOX6,
SPAST, SPCS2, SPIDR, SPRED2, SPTBN1, SQLE, SQSTM1, SREBF2, SRRM1, SRSF4, SSH2, ST3GAL3, ST7L, STAT3, STAT5A, STAT5B, STIM1, STRBP, STRN, STX18, STXBP5, SUMF2, SYNGAP1, TAF1, TAF2,
TAGLN2, TAPT1, TARS2, TASOR2, TBC1D5, TBL1X, TBL1XR1, TBX18, TBXAS1, TCAF1, TCERG1, TCF7L2, TFRC, THOC1, THOC2, THRB, TIMM17A, TMEM117, TMEM131L, TMEM164, TMEM184C, TMEM41A, TMOD1, TMOD3, TOP2A,
TPR, TPX2, TRIM44, TRPS1, TSC22D2, TSC22D4, TTC28, TUBD1, TUG1, TXNRD2, TYW1B, UBC, UBE2G2, UBE2I, UBQLN1, UBTF, UGGT1, UPF2, USP3, USP7, USP9X, VAMP4, VAPB, VPS13C, VPS35L,
VPS51, WAC, XIAP, XKR3, XPR1, XRCC4, XXYLT1, YAF2, YARS1, YEATS2, YES1, YWHAB, YWHAE, ZBTB20, ZCCHC14, ZFPM2, ZFX, ZFYVE28, ZMYM2, ZNF655, ZNF787, ZNF789, ZRANB2, ZZZ3

Down-regulated or lower (498):
ABCF2, ACADM, ACBD6, ACSS2, ACTN1, ADGRE2, AFF4, AK1, ANAPC7, ANK1, ANKIB1, ANKRD11, ANKRD17, AP2A2, AP2B1, AP3B1, APOOL, APRT, ARF4, ARFGEF1, ARHGAP21, ARIH1, ARL6IP6, ARMH3, ARRB1,
ASAP1, ASCC1, ASH2L, ATAD2B, ATAD5, ATP11C, ATP2A2, ATP6V0A1, ATP6V0E1, ATP6V1D, ATXN2, ATXN7L1, B2M, B3GALNT2, BAZ1A, BAZ1B, BDP1, BIRC6, BMPR2, BNIP3L, BPTF, BRAF, CADM2, CALU, CBFA2T2,
CCAR1, CCND3, CCNI, CCNL2, CCNT2, CCSER2, CD63, CEP152, CEP350, CHD8, CHKA, CLASP1, CLCN3, CLIC1, CLIP1, CLTCL1, CMTR1, CNOT1, CNPY2, COG4, COG7, COMMD1, CORO1C, CPEB3, CPSF4,
CREB3L1, CREBBP, CRKL, CSDE1, CSMD1, CSPP1, CTBP2, CTDSPL, CTDSPL2, CUL4A, CYRIB, DCP1A, DDHD1, DDX39B, DDX46, DDX50, DHX30, DLG1, DLGAP3, DMD, DNAJA3, DNAJC10, DNAJC16, DNAJC5, DNAJC6,
DNM2, DPP9, DSTN, DYNC1H1, DYNC1LI2, ECE1, EEF2, EFCAB14, EFTUD2, EIF2S1, EIF4B, EML4, ENO1, ERN1, FAF1, FAM117A, FAM13B, FAM168B, FAM171A1, FAM178B, FAM222B, FAR1, FBXL13, FBXL20, FBXO11,
FCHSD2, FDPS, FER, FN1, FOXK1, FOXK2, G3BP1, GALNT2, GAPVD1, GART, GEMIN5, GFOD1, GLG1, GLUL, GLYR1, GNAS, GNB1, GNPDA1, GOLGA8B, GOLGB1, GOLPH3, GON4L, GPATCH4, GTF2E2, GTF2H1,
HACD3, HBG2, HBZ, HDAC1, HECTD1, HECTD4, HELLS, HIPK2, HMGA1, HMGCR, HNRNPA3, HNRNPC, HNRNPU, HNRNPUL1, HPCAL1, HSP90AA1, HSP90B1, HYCC1, IDH2, IGF1R, IGF2BP2, IGF2BP3, ILKAP, ILRUN, IMMP1L,
IMMP2L, INTS6, INTS7, INTS8, IP6K1, IPO7, ISG20L2, IST1, ITCH, JAK2, JMJD1C, JUP, KAT6A, KDM3B, KDM5A, KDM6A, KHDC4, KHSRP, KIDINS220, KIF20B, KLHDC10, KLHDC4, KNL1, KNTC1, KPNB1,
LDB2, LIMD1, LLGL2, LNPEP, LRBA, LRIF1, LUZP1, LYRM4, MACC1, MAML2, MAP2K5, MAP3K5, MAPK1, MAPKAP1, MARK3, MBNL2, MBTD1, MCM10, MCM4, MCU, MDN1, MECP2, MED12, MEIS2, MICAL2,
MLLT10, MLXIP, MOB3A, MOB3B, MON2, MRE11, MRPL13, MRPS10, MSN, MTF2, MTFR1, MTPN, MTX2, MYT1, NAA38, NASP, NCKAP1, NDUFAF2, NEBL, NEDD4L, NETO2, NF1, NFATC3, NLN, NMD3,
NPAT, NSD1, NSRP1, NSUN4, NUDCD1, NUMB, NUP133, NUP214, OLA1, OPA3, OSBPL6, OSBPL8, OSTC, PACSIN2, PARG, PARP4, PARVB, PCED1B, PCMT1, PCNX4, PDCD10, PDE3B, PDE4A, PDLIM5, PHF3,
PHTF2, PIAS1, PIK3C2A, PIK3CB, PIP4K2A, PKN3, PLCB1, PLEKHB2, POFUT1, POLA1, POLH, POLR2A, POLR2E, POM121C, POMP, PPIP5K1, PPM1G, PPM1H, PPP1R12A, PPP2R5E, PPP6R3, PRAME, PRDX5, PRKAR2B, PRKCA,
PRPF40A, PRRC2B, PSMD1, PTGES3, PTK2, PTMA, PTPRA, PTRH2, RAB11FIP1, RAB1A, RAB7A, RABEPK, RABGAP1, RABGAP1L, RACK1, RAD23B, RALGDS, RASSF3, RBM20, RBM26, RBPJ, RC3H1, RCC2, REEP3, RERE,
RFX3, RFX7, RHCE, RHD, RHOT1, RIC8B, RPL15, RPL23A, RPL27A, RPL29, RPL37A, RPL5, RPL7A, RPL8, RPLP0, RPN2, RPRD2, RPS3, RPS6, RTN4, RUFY1, SAMSN1, SATB2, SBNO1, SCAF4,
SCAF8, SCAI, SCAP, SCARB1, SCFD1, SEC11A, SEC24D, SELENOF, SERF2, SERPINA2, SETD2, SETX, SF3A3, SFXN5, SGMS1, SH2B1, SH2B3, SHLD1, SIK3, SIN3A, SIPA1L3, SLC16A1, SLC20A2, SLC25A17, SLC25A21,
SLC35E2B, SLC38A10, SLC39A11, SLC3A2, SLC6A6, SLCO2B1, SMIM14, SMIM44, SMURF2, SND1, SNX1, SNX29, SOS1, SPG11, SPTLC2, SRBD1, SRMS, SRPK2, SSBP3, SSRP1, STAU2, STK24, STMP1, SUCLG2, SUMF1,
SUPT3H, SUPT6H, SUZ12, SYMPK, SYNCRIP, SYNRG, SYTL2, TAC4, TAF15, TANC2, TAOK3, TBCA, TBCK, TERF2, TESK2, TET1, TET3, TFDP2, TFR2, THADA, THSD4, TLK1, TM2D1, TM9SF4, TMBIM6,
TMCC1, TMED8, TMEM127, TMEM135, TMEM165, TMEM59, TNIK, TNKS, TNPO1, TNPO3, TNRC6B, TOP2B, TOP3A, TP53BP1, TPP2, TPST2, TPT1, TRAK1, TRAPPC10, TRIM24, TRIM56, TRMT10B, TRPC4AP, TTF2, TTI1,
TTLL3, TUBB4B, TUT4, UBA2, UBA52, UBAC2, UBE2D2, UBE2K, UBE3D, UBR3, UBR4, UBXN7, UFD1, UGGT2, UNC13D, UQCRC1, USP32, USP47, VASP, VCP, VPS13B, VPS35, VPS39, WDFY2, WDR70,
WDR75, XRCC5, XYLB, YIF1B, YIPF4, YME1L1, YTHDF2, ZBTB35, ZC3HAV1, ZDHHC14, ZEB2, ZFAND3, ZFC3H1, ZMYND8, ZNF106, ZNF215, ZNF280B, ZNF3, ZNF609, ZNF785, ZNF83, ZNRF1, ZNRF3

Set: K562 XAV-939 100NM 24H
